Roflumilast
Homo sapiens, Enrichr library LINCS L1000 Chem Pert Consensus Sigs

Set type: genes differentially expressed after treatment with a drug or compound
Resource: https://maayanlab.cloud/sigcom-lincs/#/Download

Up-regulated or higher (246):
ADAMTS5, ADD3, ADGRF5, ADGRL4, ARMCX2, ARPC5, ASCL1, ASF1B, ASPM, ASS1, ATP5F1C, ATP5MC3, ATP5PB, ATP5PD, ATP5PF, BAMBI, BEX1, BEX3, BEX4, C3, CAMK2N1, CAPZA2, CASP1, CBX3, CCNE2,
CCNG1, CCT2, CD200, CDC42, CDH6, CDHR1, CDK1, CDKN1C, CDKN2C, CFI, CGA, CHEK2, CHGB, CHN1, CLCA4, CLEC2B, COG7, COL6A3, COLEC12, COMMD8, COX5B, COX7B, CPE, CRABP1, CRABP2,
CREM, CRYZ, CXADR, CXCL12, CXCL14, CYCS, DEFB1, DLD, DLK1, DNAJC12, DOK5, DSCC1, E2F2, EAPP, EDN3, EFNA5, ENPEP, EPHA3, ETFA, FABP4, FABP5, FABP7, FAM13A, FCGBP, FRZB,
FXYD2, GALNT6, GAP43, GINS2, GLT8D2, GNAS, GNG4, GOLT1B, GOT2, GRB7, GTPBP8, HBB, HEY1, HILPDA, HLA-DRA, HNMT, HOXD1, HPGD, HSDL2, HSPA2, HSPA8, ID1, IFI16, IFI44, IFI44L,
IFIT1, IFIT3, IFIT5, IFITM1, IGFBP5, INSM1, ISG15, ITGAE, ITGB3BP, JPT1, KCNJ15, KHDRBS3, KRT13, LAMA4, LAMP3, LAP3, LDB2, LIMCH1, LMO2, LOX, LPAR1, LUM, LXN, LY96, LYPD3,
MAB21L1, MAP2K6, MCTS1, MECOM, MED28, MFAP3, MMD, MRPL39, MRPS16, MRPS33, MX2, NDUFAB1, NDUFB5, NETO2, NMU, NOX4, NREP, NUP107, NUP85, NUSAP1, OAS1, OLFM1, OLR1, PAPSS2, PARM1,
PCDH8, PCLAF, PCNA, PDCD10, PDE1A, PDGFD, PDLIM3, PFDN5, PGAM1, PGK1, PIEZO2, PKIA, PLAT, PLIN2, PLPPR4, POLE2, POSTN, PPA1, PRDX2, PRDX4, PRKAR2B, PRKD3, PRPF4, PSMA3, PSMA6,
PSMD10, PSME1, PTGS1, PTN, PTPRN2, PTTG1, RAD54B, RAPGEF5, RBP1, RCAN1, RCBTB2, RGS4, RGS5, RHOBTB3, RMI1, RNF128, ROBO1, RPL26L1, RPS4Y1, RPS5, RRM2, RTN2, S100A7, S100A9, SCG2,
SCGB1D2, SCGB2A1, SDHD, SEMA5A, SERPINF1, SKAP2, SLC25A46, SLC4A4, SMAD1, SNRNP25, SNRPG, SOBP, SPRR3, SPRY1, SRGN, SSPN, STC1, SUMO3, TCEAL9, TCIM, TFPI, TFPI2, TFRC, THBS2, TIMM8B,
TMEM176A, TMEM176B, TMEM38B, TMEM45A, TNC, TNFAIP6, TNFSF10, TOP2A, TOX, TSPAN12, TSPAN6, TXNDC9, UBE2C, UQCRC2, UQCRQ, VBP1, VCAM1, WEE1, ZBED8, ZEB1, ZWINT

Down-regulated or lower (243):
FN1, MAMLD1, ABCF1, PHLDA1, STK26, CTSB, NOTCH2NLA, CSPP1, NFATC3, PMP22, GSAP, DSTN, SHC1, ALDH3A1, DNMBP, SPTAN1, LRRFIP1, NUPR1, ITPR3, PYGB, SYNJ2, KLF5, RAMP1, DVL1, RRBP1,
HSPG2, RUBCNL, MT1X, AKAP8L, LRP10, AZU1, CSRP1, ARL4A, ACTN1, CLMN, COL7A1, SORBS2, TSC22D4, ACSL3, TPD52, ALDH1A1, SRC, BOP1, PBXIP1, MICAL2, LSS, DYNC1H1, MYO10, TNFSF9, COMP,
KLC1, PGC, LCAT, MZB1, GRINA, OSGIN1, HGS, ZNF185, MYH9, SERTAD2, BCL2L1, ITGA6, UPF3A, AEBP1, BGN, CRISP3, TCIRG1, SCD, TIMP1, CDK5RAP3, IRS1, COQ8A, BRD4, SPP1, CDKN1A,
PRF1, MAD1L1, SH3BP4, PXN, EMP3, ELN, KLF2, SLC7A11, CLIC3, EMILIN1, TMEM147, FADS3, LAMC2, NBPF10, CAPN2, CASP8, FXYD5, MXRA7, FLII, DGCR2, FLNB, FOXO1, BLNK, POLR2I, PYCR1,
LPIN1, DNAJB2, ARHGEF2, RGS2, NFATC4, MAP7D1, ANXA3, CES1, NOTCH2, NSDHL, CYP1B1, TRPM4, ASNS, BIK, ACSL1, CD9, TPSAB1, POU2AF1, PDGFC, PLEC, COL9A3, FLNA, LMNA, APOD, LRIG1,
LTBP2, WNT5B, ADAM9, PHGDH, KRAS, SNAP25, FOSL1, LTBP3, LTBR, HMOX1, FASN, KCTD5, PPP3CA, MAPKBP1, ALDH3A2, RHOC, PXDC1, SFTPB, ARHGAP25, TNFRSF12A, PSME4, EPHX1, PENK, ENTPD6, SQSTM1,
NAA15, CD151, CAVIN1, SQLE, SPTBN1, AHNAK, UGDH, FBXL12, CCN1, SLC39A4, ITGB5, FADS2, FTH1, S100A6, BAG3, MCOLN1, KIF5B, MSMB, MYO5C, TRIM16, SCRIB, GLG1, CHD4, BRD2, IKZF1,
WASHC4, UPP1, VAMP1, GRB14, SMTN, SLC35F2, GNA11, AHNAK2, S100A11, PLAUR, SERINC5, CCL18, ALCAM, RELB, NPC2, TPSB2, PLCB3, RBMS1, LAMP1, MICALL1, GCLC, TXLNA, GZMB, S100A10, CAPG,
PLD3, ANKRD11, CAMTA2, MOK, CHP1, CAV1, LAMB2, HOMER3, GCLM, AXL, AGR2, DDAH1, ALDH2, ACTN4, SLC47A1, PLXNB2, NPC1, TGFB1I1, SLC3A2, GOLIM4, CPA3, KRT7, MAP4K4, SOX9, SPINT2,
EMP1, CCN2, PRKCZ, FDPS, RRS1, CCDC92, PHLDA2, SLC2A6, PLAAT3, PUF60, GAB2, ZMAT3, KLK11, NLRP2, GAS6, SLC7A5, RNF167, AMIGO2
